Organism: Homo sapiens
Source: Enrichr library LINCS L1000 Chem Pert
Set type: genes differentially expressed after treatment with a drug or compound
Resource: https://clue.io/

Up-regulated or higher (55):
- ATF7IP (activating transcription factor 7 interacting protein)
- FGA (fibrinogen alpha chain)
- AP2B1 (adaptor related protein complex 2 subunit beta 1)
- CCDC91 (coiled-coil domain containing 91)
- CNOT8 (CCR4-NOT transcription complex subunit 8)
- YME1L1 (YME1 like 1 ATPase)
- ESS2 (ess-2 spliceosome associated protein)
- UTP14A (UTP14A small subunit processome component)
- TGFB2 (transforming growth factor beta 2)
- EPS8L2 (EPS8 signaling adaptor L2)
- IGF2R (insulin like growth factor 2 receptor)
- DECR2 (2,4-dienoyl-CoA reductase 2)
- SASH3 (SAM and SH3 domain containing 3)
- NOTCH2 (notch receptor 2)
- ATP6V0A1 (ATPase H+ transporting V0 subunit a1)
- IGFALS (insulin like growth factor binding protein acid labile subunit)
- HBB (hemoglobin subunit beta)
- GYG2 (glycogenin 2)
- BBS4 (Bardet-Biedl syndrome 4)
- IL22RA1 (interleukin 22 receptor subunit alpha 1)
- PHC1 (polyhomeotic homolog 1)
- PATZ1 (POZ/BTB and AT hook containing zinc finger 1)
- C2CD2L (C2CD2 like)
- BCLAF1 (BCL2 associated transcription factor 1)
- ERAL1 (Era like 12S mitochondrial rRNA chaperone 1)
- CARMIL1 (capping protein regulator and myosin 1 linker 1)
- TIPARP (TCDD inducible poly(ADP-ribose) polymerase)
- AGRN (agrin)
- KRT4 (keratin 4)
- CPSF7 (cleavage and polyadenylation specific factor 7)
- IFI44L (interferon induced protein 44 like)
- APMAP (adipocyte plasma membrane associated protein)
- DOCK6 (dedicator of cytokinesis 6)
- ZNF148 (zinc finger protein 148)
- EPHB6 (EPH receptor B6)
- CNOT3 (CCR4-NOT transcription complex subunit 3)
- RADX (RPA1 related single stranded DNA binding protein, X-linked)
- AGER (advanced glycosylation end-product specific receptor)
- NOS2 (nitric oxide synthase 2)
- CDK10 (cyclin dependent kinase 10)
- SLC39A4 (solute carrier family 39 member 4)
- ECEL1 (endothelin converting enzyme like 1)
- CDH6 (cadherin 6)
- DOCK9 (dedicator of cytokinesis 9)
- DPT (dermatopontin)
- HCRTR2 (hypocretin receptor 2)
- CD44 (CD44 molecule (IN blood group))
- IER3IP1 (immediate early response 3 interacting protein 1)
- NR3C1 (nuclear receptor subfamily 3 group C member 1)
- CAPN9 (calpain 9)
- TCF12 (transcription factor 12)
- NR3C2 (nuclear receptor subfamily 3 group C member 2)
- ZNF821 (zinc finger protein 821)
- AHCYL2 (adenosylhomocysteinase like 2)
- ARHGAP11A (Rho GTPase activating protein 11A)

Down-regulated or lower (148):
ABCC2, ACTN2, ADORA1, AGRP, AKAP13, ALDH3B2, ALOX12, ALOX5AP, ALX3, AMDHD2, ANGPTL2, ANKRD10, ANKRD36BP2, ANXA5, APPBP2, ARHGAP25, ARHGAP28, ARHGAP32, ARHGAP44, ARHGDIB, ATXN7L1, AURKA, B4GALT1, BAD, BSPRY,
BTG3, CA12, CACNA1I, CACNA2D1, CACNB3, CALCRL, CASP3, CCN2, CCNT2, CD163, CD180, CD63, CDKN1C, CHI3L1, CHIC2, CHRNG, CHTOP, CMAS, CNIH1, COL9A2, CRIM1, CTRL, CTSD, CYBB, CYLD,
CYP27B1, CYRIA, DAP, DARS1, DAXX, DCAF8, DDB2, DDIT4, DENND1C, DERA, DGKG, DLEU1, DMAC2L, DMTF1, DNAJA3, DPP6, EDNRB, EED, EGFR, EIF2B1, ELAC1, EOLA1, ESR1, EVL, FAM13A,
FAM149B1, FAM162A, FDFT1, FFAR3, FKBP4, FKBPL, FKSG49, FLAD1, FNBP1, FOLR1, FTCD, FUT3, GADD45A, GALNT7, GGA2, GGTLC2, GJB1, GNA12, GPHN, GPX7, GUCA1A, GZMA, HDC, HLA-C, HLA-F,
HOXD10, HROB, HTATSF1, ICAM1, ICAM3, ISOC1, JMJD6, JPT2, KIF5C, KLF9, KLHL21, LIPA, LPGAT1, MAP2K5, METRN, MFSD1, MNAT1, NALF2, NNT, NOP16, NOS3, NPRL2, NUDT21, NUP93, PAXBP1,
PFKL, PLSCR3, PSMC6, PSMD10, PSMD2, PUM2, RAB3GAP1, RAC2, RALA, RHOV, RPN1, SESN1, SH3BP5, SKIC2, STAT1, STAT3, STAT5B, SYPL1, TAOK2, TOMM70, TP53BP1, USP14, ZNF586

Set: CPC008 HT29 6H-BRD-K10846167-10.0
